LJP009 MCF7 24H-XMD-892-0.37
Homo sapiens, Enrichr library LINCS L1000 Chem Pert

Set type: genes differentially expressed after treatment with a drug or compound
Resource: https://clue.io/

Up-regulated or higher (21):
- IGFBP2 (insulin like growth factor binding protein 2)
- NELL2 (neural EGFL like 2)
- CXCL13 (C-X-C motif chemokine ligand 13)
- OPN3 (opsin 3)
- RHOB (ras homolog family member B)
- CXCL2 (C-X-C motif chemokine ligand 2)
- MMP7 (matrix metallopeptidase 7)
- RTN1 (reticulon 1)
- CAMK2N1 (calcium/calmodulin dependent protein kinase II inhibitor 1)
- CLU (clusterin)
- TSPAN13 (tetraspanin 13)
- SCGB2A2 (secretoglobin family 2A member 2)
- WASF1 (WASP family member 1)
- SHC1 (SHC adaptor protein 1)
- SNAP25 (synaptosome associated protein 25)
- RASA1 (RAS p21 protein activator 1)
- ENPP2 (ectonucleotide pyrophosphatase/phosphodiesterase 2)
- PNKP (polynucleotide kinase 3'-phosphatase)
- PIK3CA (phosphatidylinositol-4,5-bisphosphate 3-kinase catalytic subunit alpha)
- H2BC12 (H2B clustered histone 12)
- CAV1 (caveolin 1)

Down-regulated or lower (35):
DOCK4, FBXL12, ZDHHC11, CA12, THBS2, CILP, MFAP5, S100A7, EMP3, S100A9, NRIP1, DCN, PLBD1, HOXB2, LRRC15, MN1, CRELD2, MAFF, CEACAM6, FNBP1, COL1A1, ESRP1, CXCL14, IFI6, PTPRZ1,
ASPN, CHIC2, COL6A1, S100A14, BPHL, NT5E, HEPH, COL6A2, ZIC1, TFAP2C
